Organism: Homo sapiens
Source: Harmonizome dataset CM4AI KOLF21J CRISPRi Gene Perturbation Atlas
Set type: gene perturbation
Association: gene-gene perturbation associations by differential expression of gene A following perturbation of gene B
Measurement: gene expression by RNA-seq

Increased expression (261):
GDA PRODH2 SERPINE3 UNC13C UPB1 CASP5 TNFSF15 MRPL53 OSR2 DUSP10 GJB1 LRRC56 PDYN ADRB2 RSPH6A PCDHA7 TMEM229A SLC22A10 FLT3 CD6 GRHL3 GOT1L1 SLC6A2 SACK1A IL22RA1
PLIN1 PDE7B CD300A SULT1A3 SP5 SPX ITIH6 HIC1 CHRNA10 NWD2 SLC10A4 LEP FGF4 TWIST1 NOXRED1 ATOH8 NCCRP1 MUC20 SSMEM1 SIGLEC7 TCAF2 ADAMTSL2 SFTPB ABCG5 PTGER3
GNAT2 GMNC NPIPA8 OR5V1 FXYD2 ERLN KASH5 TRARG1 CLXN CCN5 VEGFD CCN3 TTLL13 CCDC9B SQOR SELP SPMAP1 SPATA46 TMEM121B DNAAF6 PRR20G SPEM3 FAM240A APP-DT LRRC8C-DT
CIMAP1B H2BK1 LOC122526780 OR52P1 SERTM2 CFAP73 GBP1 MYH2 RHCE OR2L5 KLRF2 SLC9A2 UBL4B HAPLN2 DNASE2B CXCL16 TMCO2 PTP4A1 CD48 IRF4 CACNG4 PLB1 BLNK PLCZ1 UGT1A10
PROZ RDH8 TTR ABCA9 GATA3 CSAG3 DLK1 PRG4 HAL LGALS7B ERICH3 P2RY13 CCDC183 OR2L3 LYL1 KCNN4 KISS1 THBD SLC45A1 SIAH3 KLK11 ILDR2 BAHCC1 C2CD4A ERICH5
NOG SLC14A1 CDC20B UBQLNL SPATA31A1 SPATA31E1 LRRIQ3 CPA3 CLEC4G ENTPD3 CHIT1 SLCO2B1 MESP1 BHMT MGP MEPE LMX1B WNT4 CXorf58 SMPD3 BTG4 SLC36A2 CCDC177 MSMB SERPINB3
IGSF10 CEL RASL11A SMIM17 XIRP2 POU4F1 PRSS38 PRSS33 NT5C1B SEL1L2 CCNI2 ORM2 NLRP14 KRT15 NEK5 PASD1 OR9Q1 MS4A12 NEUROD4 FITM1 PPEF2 GABRD NEUROD2 SLITRK6 POU3F3
PRAM1 CD101 KIF4B TGM3 A1CF GH2 CALML6 CD226 ACOX2 GFI1B GAL3ST2 IL17REL TNS2 PPP1R3C NPIPB15 REEP1 ANGPTL6 RDH16 PRG2 PELI2 SYNPO2L LEPROTL1 SULF1 GIPC1 CDC42SE2
RBFOX2 GADD45B TMEM98 LIAS DDHD1 USP7 CEP350 CETN3 ZNF660 NLRP12 SPACA9 DRD4 BEST1 ARHGEF38 MST1 H2AC14 ZNF774 LSM6 OPRD1 H4C2 LRATD2 MAD1L1 IGFLR1 MYOT EZR
ZNF597 LIPI DONSON LRP1 NFKBIA XRCC5 MAPK14 HSPA2 MMP17 PANK4 GBA1 PRSS53 TINCR ZNF764 CD79B AVP TENT5C FILIP1L SYDE2 FAM193B NOM1 ERLEC1 KCMF1 SMYD3 EMG1
KLHL12 DPP7 PLAA BTF3L4 MYO1C WIPF2 AJAP1 OCRL MTX3 UCK2 VPS51

Decreased expression (109):
TTC29, ADAM8, C1QTNF12, ACTG2, CCDC152, NGF, SPATS1, EMILIN2, YPEL4, SFXN3, F13A1, CLDN16, CFAP221, CSF1, PCGF1, SLC5A9, CALB2, BTLA, C10orf105, PCSK2, MEIS1, SPOCK2, RP1L1, DAW1, TM6SF1,
MYL7, IFIT2, VSTM1, GDPD5, ACP4, H3-7, RAB9B, ZNF721, PIKFYVE, EP300, DPY19L2, C1QTNF3, LRRC75B, MTBP, FMNL1, USP28, SORL1, GALNT6, GRM7, CEMIP2, BTBD17, C1QL1, AKAP19, ZNF493, SAXO4,
DOCK10, VSTM2B, KRABD3, TMEM196, DNAH7, STARD5, CWF19L2, SERPINB1, LRCH2, CNTNAP5, TLCD4, AMZ2, MTX2, CDK8, SLC26A6, MEMO1, LETMD1, PDLIM7, HS6ST2, MFF, PEX11G, KHDRBS3, ATG4A, ZFPM2, SLC5A10,
LPIN3, B3GALT1, TSLIG3B, MTFR2, TM6SF2, CHN1, EFNA1, ASH1L, HBEGF, PCED1A, CDC42SE1, CLTRN, MARCHF8, UBE2G1, DMXL2, STK32B, MYO3B, ATF4, FAM13B, TMEM26, SASH1, BAP1, ZBTB46, BMP2K, SELENOV,
C5, CAPNS1, PLPP5, JOSD1, IL12RB2, PCYT1B, RAB35, SACK1G, OGFOD2

Gene set: ALAD
aminolevulinate dehydratase. The ALAD enzyme is composed of 8 identical subunits and catalyzes the condensation of 2 molecules of delta-aminolevulinate to form porphobilinogen (a precursor of heme, cytochromes and other hemoproteins). ALAD catalyzes the second step in the porphyrin and heme biosynthetic pathway; zinc is essential for enzymatic activity. ALAD enzymatic activity is inhibited by lead and a defect in the ALAD structural gene can cause increased sensitivity to lead poisoning and acute hepatic porphyria. [provided by RefSeq, Jul 2008] (NCBI Entrez Gene Database, 210)
